Organism: Homo sapiens
Source: Enrichr library RummaGEO DrugPerturbations 2025
Set type: genes differentially expressed after treatment with a drug or compound
Resource: https://rummageo.com/

Up-regulated or higher (1567):
A4GALT, ABAT, ABCA1, ABCB1, ABCC3, ABCD1, ABCG1, ABHD11, ABHD12, ABHD2, ACAA2, ACKR3, ACOT2, ACOT4, ACOX1, ACSS3, ADAM2, ADAMTS18, ADAMTS19, ADCY1, ADCY5, ADGRV1, ADRA2C, AGK, AGR2,
AGR3, AHR, AK7, AKR1E2, AKT1, ALCAM, ALDH3B2, ALG10B, ALG13, ALG8, AMER2, AMIGO2, AMMECR1, AMOTL1, AMZ1, AMZ2, ANK3, ANKEF1, ANKRD26, ANKRD34B, ANKRD50, ANOS1, ANPEP, ANTXR1, ANXA5,
ANXA9, AOX1, AP3S2, AP4E1, AP5S1, APH1B, APOD, APPBP2, AQP3, ARAF, AREG, ARFGEF1, ARHGAP12, ARHGAP29, ARHGAP36, ARHGDIG, ARHGEF19, ARHGEF25, ARID3A, ARID4A, ARMCX1, ARMCX2, ARNT2, ARPP19, ARRDC1,
ARRDC3, ARRDC4, ARSD, ARTN, ARV1, ASB9, ASCL1, ASCL2, ASPNAT, ATAD2, ATOSA, ATOX1, ATP2A3, ATP6V1C1, ATP8B1, ATP8B2, ATP9A, ATRN, ATRNL1, ATXN7, B3GALNT1, B3GALT4, B3GNT3, B4GALNT1, B4GALNT4,
BASP1, BATF, BBS5, BCAM, BCAS1, BCAS2, BCAS3, BCL9, BDKRB2, BEND6, BEX2, BEX3, BEX4, BEX5, BICDL2, BMF, BMPR1B, BNIP3, BNIPL, BOD1, BOLA2B, BPIFB1, BRCA1, BRIP1, BRWD1,
BTG1, BZW1, C12orf56, C14orf132, C18orf54, C1orf21, C1QTNF6, C3orf70, C5AR2, C6orf141, C8orf33, CA12, CA2, CA4, CA5B, CA8, CABLES1, CACNA1H, CACNG4, CACNG6, CADM1, CADPS, CALCR, CALM1, CALML5,
CAPN13, CAPN5, CAPN9, CAPZA1, CARD14, CASKIN2, CBFA2T3, CBX5, CC2D2A, CCDC117, CCDC122, CCDC125, CCDC136, CCDC149, CCDC154, CCDC159, CCDC170, CCDC63, CCDC83, CCDC85A, CCDC88C, CCL28, CCN5, CD163L1, CD24,
CDC42SE1, CDC50B, CDH18, CDK14, CDK20, CDK6, CDYL2, CEACAM5, CEACAM6, CELSR1, CELSR2, CEP15, CEP41, CEP89, CEP95, CERS1, CERS2, CERS4, CETN2, CFH, CGN, CGNL1, CHD3, CHD6, CHFR,
CHML, CHST10, CHST15, CHST8, CHURC1, CIART, CIB3, CIBAR1, CIMAP3, CISH, CITED2, CITED4, CLDN3, CLDN4, CLEC3A, CLIC3, CLIP4, CLK3, CLMN, CLTC, CMTR2, CMYA5, CNKSR3, CNNM1, CNRIP1,
COBLL1, COCH, COG1, COIL, COL12A1, COL18A1, COL3A1, COL5A1, COL5A2, COL6A2, COL9A2, COLEC12, COPG2, COQ10B, CORO1A, CORO2A, COX16, COX17, COX6C, CPAMD8, CPE, CPLANE1, CPNE3, CPT1A, CRABP2,
CRACDL, CREB3L4, CRIP2, CRLF1, CRY2, CSDE1, CSTA, CT45A10, CT83, CTAG1A, CTNNA3, CTNND1, CTNND2, CTSK, CTSL, CXCL12, CXorf38, CYB561, CYB5R1, CYP1B1, CYRIB, D2HGDH, DAAM1, DAB2, DAZAP2,
DAZL, DBI, DCAF4L1, DCAF7, DCDC2, DCLRE1B, DCP2, DCPH1, DDX19B, DDX43, DDX5, DDX53, DDX6, DENND2C, DENND5A, DERL1, DHRS3, DHTKD1, DHX40, DICER1, DIO3, DIRAS1, DKK1, DLC1, DLX3,
DMRTA1, DNAAF9, DNAH14, DNAH5, DNAJC12, DNAJC15, DNASE1L1, DNMT3B, DNPEP, DOCK1, DOP1B, DPAGT1, DPY19L3, DPYD, DRAM1, DRD1, DSCAM, DSCAML1, DSTN, DTNA, DTX3, DUSP10, DUSP16, DYNC2H1, DYNLL2,
ECEL1, ECHDC3, EDA2R, EDARADD, EEIG1, EEIG2, EFEMP1, EFHD1, EID1, EIF2AK3, EIF5AL1, ELAPOR1, ELAPOR2, ELF3, ELOF1, ELOVL2, ELOVL5, ELP2, EMB, EMC3, EMD, EML1, EMP2, EN2, ENPP1,
ENSA, ENTPD8, ENTREP1, ENY2, EOMES, EPB41L5, EPHA4, EPHA6, EPHA7, EPM2AIP1, EPN3, EPPK1, EPS15L1, ERBB3, ERBB4, ERP27, ERVMER34-1, ESPN, ESR1, ESRP2, EVL, EXO5, EYS, F8A1, FADS2,
FAM110A, FAM110B, FAM111B, FAM120AOS, FAM171B, FAM174B, FAM184A, FAM24B, FAM50B, FAM91A1, FAT4, FBP1, FBXO15, FBXO32, FERMT2, FGD3, FGF12, FGF13, FGFR1, FIGN, FILIP1L, FJX1, FLNB, FLOT1, FLRT3,
FLVCR2, FLYWCH2, FMN1, FMR1, FN1, FNDC10, FOXA1, FOXO3, FOXP1, FOXP4, FRAT1, FRAT2, FRMD4B, FRMD6, FRS2, FSD1, FSTL1, FSTL4, FTSJ3, FUNDC2, FUT8, FUT9, FUZ, FXYD3, FXYD4,
FZD8, FZR1, GAB2, GAGE12H, GAGE2A, GALC, GALNTL6, GALP, GAMT, GAN, GAPVD1, GASK1A, GASK1B, GATA2, GATA3, GATA6, GBA1, GCNA, GDF15, GDI1, GDPD3, GEMIN7, GFPT2, GFRA1, GFRA2,
GGCX, GLCCI1, GLDC, GLI3, GLRA3, GNA13, GNA14, GNAS, GOLGA2, GOLGA8B, GPAT2, GPATCH2, GPC6, GPD1L, GPR139, GPR158, GPR160, GPR176, GPR27, GPR37L1, GPR68, GPX3, GRB2, GREB1, GREB1L,
GRHL2, GRIK3, GRINA, GSC, GSTM3, GSTM5, GSTZ1, GTF3C1, GUCY1A1, GUCY1B1, GYG2, H1-3, H1-5, H2AJ, H2BC4, H3-3B, H3-7, H3C7, H3Y1, H4C15, HBP1, HCAR1, HCK, HCLS1, HCN2,
HDDC3, HDGFL3, HDLBP, HDX, HEATR6, HECTD2, HECW2, HELZ2, HENMT1, HEY2, HHEX, HID1, HILPDA, HIPK1, HIVEP1, HIVEP2, HLA-DQB2, HLA-DRB1, HLA-DRB5, HLTF, HMCN1, HMGCLL1, HMGN1, HMGN2, HNMT,
HOMER2, HOXC11, HOXC13, HOXC9, HPN, HS6ST2, HS6ST3, HSH2D, HSPA1A, HSPB1, HSPB8, HTR1F, HTR2C, HTRA1, HYCC1, HYPK, IBSP, ID4, IDH2, IDH3G, IFT70A, IFT70B, IGDCC3, IGF1R, IGFBP3,
IGFBP4, IGFBP5, IGSF3, IKBKG, IKZF2, IL13RA1, IL1R1, ILDR1, INHBA, INHBB, INPP4B, INTS2, INTS6L, IREB2, IRF2BPL, IRX2, IRX5, ISCA2, ISG15, ISOC1, ITIH6, JARID2, JPT2, JUN, JUND,
KAT2B, KBTBD7, KCMF1, KCNF1, KCNG3, KCNJ8, KCNK15, KCNK5, KCNK6, KCNS3, KCTD20, KCTD21, KDM5B, KDR, KHDC1, KIAA0513, KIF1A, KIF5C, KL, KLC4, KLF7, KLHDC2, KLHDC8B, KLHL1, KLHL13,
KLRG2, KPNA2, KRABD4, KRABD5, KRT15, KRT18, KRT19, KRT7, KRT8, KRT80, KRT81, KRT86, KYNU, L1CAM, LACC1, LAGE3, LAPTM4B, LARGE1, LARP1, LARP4B, LARP6, LCMT2, LDHD, LDLRAD4, LDOC1,
LEO1, LFNG, LGALS1, LHX2, LIFR, LIMD2, LIN7A, LINGO1, LLGL2, LMBRD2, LMCD1, LMTK3, LMX1B, LNX1, LOC102724560, LONRF2, LPCAT1, LRATD1, LRP12, LRP1B, LRP2, LRRFIP1, LSM14B, LXN, LYPD3,
LZTS1, MAB21L3, MACROH2A2, MAFB, MAGEA1, MAGEA11, MAGEA12, MAGEA3, MAGEA4, MAGEA6, MAGEA8, MAGEB1, MAGEC2, MAGED2, MAGED4, MAGED4B, MAGEH1, MALRD1, MANSC1, MAOA, MAP10, MAP3K1, MAP3K3, MAP9, MAPDA,
MAPK3, MAPK6, MAPK8IP1, MAPK8IP2, MAPT, MARCHF10, MARCKS, MARVELD2, MAVS, MAZ, MB, MB21D2, MBOAT1, MBTD1, MCC, MCCC2, MCL1, MDK, MDM4, MED12L, MED13, MEIS1, MEIS3, MESP1, METRNL,
MEX3A, MGAT4A, MGMT, MIA3, MICB, MID2, MIDEAS, MINDY1, MIPOL1, MISP, MLF1, MLH1, MLPH, MMAB, MMP1, MMP16, MMP17, MOCS1, MOCS3, MON2, MORC2, MORF4L1, MORF4L2, MPP7, MPPED2,
MRC2, MREG, MRGBP, MROH2A, MRPS21, MSH6, MSI1, MSMB, MSRB2, MTERF1, MTERF4, MTSS1, MTX3, MUC1, MUC5AC, MUC5B, MUCL1, MUSK, MXD4, MXRA5, MYBL2, MYEF2, MYH10, MYL12A, MYL12B,
MYL6, MYLIP, MYOF, MYZAP, N4BP3, NALF2, NANOS1, NAP1L2, NAT8, NBEA, NBEAL2, NBPF8, NCAM2, NCOA3, NDUFC2, NEBL, NECAB1, NECTIN2, NECTIN3, NEDD4, NEDD9, NELFCD, NELFE, NELL2, NETO2,
NEURL1, NFATC2, NFKBIA, NHERF1, NHS, NINJ1, NINL, NIPAL2, NIPSNAP1, NKX3-1, NLRP4, NMD3, NME4, NOL4L, NOTCH2NLB, NOTCH3, NPHP3, NPIPB15, NPIPB5, NPR1, NPY1R, NQO1, NR2F2, NR3C1, NR4A2,
NR5A2, NRAS, NRBP1, NRCAM, NRIP1, NRK, NRP1, NSMCE2, NT5C2, NUCKS1, NUDT12, NUDT7, NUP210L, NXNL2, OCLN, OGDHL, OGFRL1, OLFM1, OLFML2A, ONECUT1, OOEP, OPHN1, OPN3, ORMDL2, OSBPL2,
OSMR, OSR2, OTUD7B, P2RX4, PABPC1L2B, PABPC4L, PACS1, PAGE2B, PAGE5, PAH, PAIP2B, PALM2AKAP2, PANK3, PAPLN, PAPSS2, PARD6B, PARD6G, PAWR, PBX1, PBX3, PCDH1, PCDH10, PCDH17, PCDHA11, PCDHAC2,
PCDHB16, PCDHB3, PCDHB4, PCDHB5, PCDHGA1, PCDHGB4, PCDHGB5, PCGF3, PCIF1, PCLO, PCNX3, PCSK1N, PCSK6, PDCD4, PDCL3, PDE6B, PDE8A, PDE8B, PDK4, PDLIM1, PDS5B, PDZD4, PDZK1, PDZRN3, PEDS1,
PEG10, PER3, PERCC1, PEX11A, PFDN4, PGCKA1, PGR, PHACTR2, PHF2, PHF20L1, PI4KB, PIAS3, PICALM, PIGBOS1, PIGO, PIK3IP1, PIK3R1, PIK3R3, PIK3R5, PIP4K2A, PKIA, PKIB, PKIG, PKP1, PLA2G10,
PLA2G4F, PLCB1, PLCD3, PLCG1, PLEKHA6, PLEKHB1, PLEKHF1, PLEKHG2, PLEKHH2, PLEKHM3, PLEKHO1, PLIN2, PLOD2, PLPPR2, PLPPR5, PLXDC2, PLXNA3, PLXNB3, PMEPA1, PNMA5, PNMA6E, PNPLA7, POF1B, POGZ, POLD4,
POLE4, POLI, POLR2K, POTEC, POTEI, POTEM, PPARG, PPDPF, PPFIA2, PPIC, PPM1D, PPM1E, PPM1K, PPP1R13B, PPP1R15B, PPP1R37, PPP1R3C, PPP1R3D, PPP1R7, PPP2R2C, PPP3CA, PPT1, PRICKLE2, PRKACB, PRKAR1A,
PRKCD, PRKCE, PRKCH, PRLR, PRMT6, PROB1, PROM2, PROSER2, PRPF38B, PRPF6, PRR11, PRR13, PRR14L, PRRT3, PRSS23, PRTG, PRUNE1, PSD3, PSD4, PSG9, PSMA4, PSMD6, PSMD7, PSTPIP2, PTBP3,
PTGER4, PTGR2, PTK2, PTPN1, PTPRK, PTPRS, PTPRT, PUDP, PWWP3B, PXDN, PYCARD, PYDC1, PYROXD2, PZP, QKI, QPRT, RAB15, RAB22A, RAB26, RAB27B, RAB30, RAB31, RAB32, RAB37, RAB39B,
RAB3B, RAB3D, RAB5A, RAB9B, RAD51C, RAI1, RAI2, RALGAPA2, RAMAC, RAMP1, RAMP3, RANBP17, RAP2B, RAP2C, RAPGEFL1, RARA, RASEF, RASSF2, RASSF3, RASSF8, RB1CC1, RBL2, RBM12B, RBM24, RBM4,
RBM8A, RBMS1, RBPMS, RBSN, RDX, RECQL5, RERG, RET, RFLNB, RFTN1, RFX5, RGL2, RGS17, RGS9BP, RHOB, RHOC, RHOU, RHOXF2B, RHPN2, RIBC2, RIDA, RIMKLB, RIMS4, RIPPLY3, RLN2,
RMDN1, RMND5B, RNF115, RNF139, RNF144B, RNF150, RNF181, RNF19A, RNF213, RNF223, RNF44, RNF5, RNLS, ROGDI, RORC, RPL39L, RPRD1A, RPRM, RPS6KB1, RRAS, RRAS2, RRM2B, RSKR, RTF2, RTL8A,
RTL8B, RTL8C, RTN4RL1, RUBCNL, RUNDC3B, RUNX1, RXRA, S100A13, S100A14, S100P, S1PR3, SACK1B, SACK1E, SALL2, SALL4, SAMD11, SAMD15, SASH1, SCAF8, SCCPDH, SCIN, SCNN1A, SCRN1, SCUBE2, SDC2,
SDC4, SDK1, SDK2, SDR42E1, SEC11A, SEC31A, SELENBP1, SEMA3C, SEMA3E, SEMA4C, SEMA5A, SEPTIN2, SERHL2, SERPINA3, SERPINA5, SERTAD3, SETD5, SETDB1, SFTPD, SFXN2, SFXN5, SGO1, SGSH, SGSM2, SH3BP4,
SH3BP5, SHANK2, SHISA2, SHISA9, SHTN1, SIAH2, SIDT1, SIKE1, SIN3A, SIX1, SIX2, SIX4, SKA2, SKIL, SLAIN1, SLC12A5, SLC14A1, SLC16A6, SLC16A7, SLC19A2, SLC1A2, SLC22A17, SLC22A31, SLC24A1, SLC24A3,
SLC25A21, SLC25A24, SLC25A25, SLC26A11, SLC27A6, SLC29A2, SLC29A3, SLC2A10, SLC2A4RG, SLC35C1, SLC37A1, SLC38A1, SLC39A6, SLC43A2, SLC47A1, SLC4A10, SLC50A1, SLC66A3, SLC6A14, SLC6A6, SLC7A2, SLC8A1, SLC9A2, SLFN11, SLFN5,
SLIT2, SLITRK6, SLPI, SLX1A, SLX1B, SMAP1, SMARCD2, SMC1B, SMG8, SMIM10L2B, SMIM14, SMURF1, SNX19, SOCS2, SOCS3, SORCS1, SOX12, SOX2, SOX3, SOX4, SP8, SPATA17, SPDEF, SPDYE2, SPIN3,
SPINK1, SPIRE1, SPOCK2, SPOPL, SPPL2A, SPTSSB, SQLE, SRD5A3, SRGAP2, SRGAP2B, SRGAP2C, SSH3, SSX1, SSX3, ST3GAL1, ST3GAL4, ST3GAL5, ST6GALNAC2, ST8SIA4, ST8SIA6, STARD10, STARD13, STAT3, STC1, STC2,
STK39, STOM, STON1, STON2, STOX2, STRADA, STS, STX16, SULF1, SULF2, SUPT20H, SUPT4H1, SUSD1, SUSD4, SVIL, SYCP2, SYDE2, SYNGR1, SYNGR3, SYNM, SYT10, SYT12, SYT7, SYTL2, SYTL4,
SYTL5, TAB3, TAC4, TACC1, TACO1, TACSTD2, TAF11, TAF7, TAF9B, TAFA5, TANC2, TAOK3, TAPBP, TATDN1, TBC1D5, TBC1D9, TBX2, TC2N, TCEA2, TCEAL4, TCEAL6, TCP11L2, TDG, TDP1, TDRD1,
TDRD12, TDRD5, TDRD9, TDRKH, TEAD2, TET2, TET3, TEX13C, TFAP2C, TFDP3, TFF1, TFF3, TFPI, TFPI2, TGFBI, TH, THBD, THBS1, THBS3, THNSL2, THOC7, TIAM1, TINCR, TINF2, TIRAP,
TJP3, TLE1, TLE3, TLK2, TM7SF2, TMC4, TMCC1, TMED8, TMEM141, TMEM150C, TMEM154, TMEM178B, TMEM184A, TMEM187, TMEM205, TMEM229B, TMEM45B, TMEM64, TMEM65, TMOD3, TMPRSS13, TMPRSS2, TMPRSS3, TMSB15C, TMSB4X,
TNFRSF10C, TNFRSF18, TNFSF10, TNRC18, TNRC6A, TOB1, TOGARAM1, TOP6BL, TOX3, TOX4, TP53BP1, TP53I11, TP53INP1, TPBG, TPD52, TPM1, TPM4, TRAFD1, TRAM1L1, TRANK1, TRIM24, TRIM33, TRIM37, TRIM43B, TRIM7,
TRIM71, TRIQK, TRPC1, TRPM4, TRPM5, TRPS1, TRPV4, TSC22D2, TSC22D3, TSPAN13, TSPAN31, TSPYL5, TTC28, TTC39A, TTC6, TTC7B, TUBB6, TUBD1, TUFT1, TUG1, TXNDC9, TXNIP, TYRP1, TYW2, UBE2E2,
UBE2F, UBE2QL1, UBE2V1, UBL4A, UBR5, UCHL1, UCP2, UEVLD, UGCG, UGDH, UGP2, ULK1, ULK2, UNC13D, UPK3B, UQCRB, USP3, USP32, USP35, USP51, USP8, VAMP7, VAMP8, VAPB, VASH1,
VAT1L, VAV3, VAX2, VEGFC, VEZF1, VHL, VIL1, VIPR2, VIRMA, VMP1, VPS13B, VPS35L, VPS37C, VPS72, WASF3, WASHC5, WBP1, WBP4, WDFY4, WDR17, WDR27, WDR35, WDR97, WIPF1, WIPI1,
WWC1, WWC2, WWC3, WWOX, WWP1, XBP1, XIAP, XYLT2, YBX2, YPEL2, YPEL3, YPEL5, YTHDF1, YWHAZ, ZBTB10, ZBTB37, ZBTB42, ZC2HC1A, ZC3H13, ZFHX3, ZFP14, ZFP3, ZFP30, ZFP36, ZFP69,
ZFYVE21, ZG16B, ZHX3, ZIC1, ZIC3, ZIC4, ZIM3, ZKSCAN1, ZMYM2, ZMYND8, ZNF10, ZNF112, ZNF114, ZNF134, ZNF14, ZNF141, ZNF160, ZNF217, ZNF22, ZNF222, ZNF229, ZNF233, ZNF235, ZNF239, ZNF253,
ZNF254, ZNF256, ZNF260, ZNF267, ZNF268, ZNF274, ZNF28, ZNF281, ZNF284, ZNF287, ZNF304, ZNF329, ZNF331, ZNF347, ZNF350, ZNF417, ZNF418, ZNF420, ZNF429, ZNF43, ZNF461, ZNF467, ZNF480, ZNF512B, ZNF525,
ZNF527, ZNF528, ZNF529, ZNF549, ZNF550, ZNF552, ZNF564, ZNF566, ZNF567, ZNF570, ZNF572, ZNF585B, ZNF594, ZNF595, ZNF600, ZNF605, ZNF606, ZNF607, ZNF609, ZNF611, ZNF613, ZNF641, ZNF646, ZNF652, ZNF66,
ZNF669, ZNF675, ZNF678, ZNF681, ZNF687, ZNF701, ZNF711, ZNF718, ZNF724, ZNF726, ZNF730, ZNF732, ZNF736, ZNF737, ZNF75A, ZNF75D, ZNF761, ZNF765, ZNF772, ZNF778, ZNF793, ZNF804B, ZNF808, ZNF813, ZNF816,
ZNF829, ZNF83, ZNF84, ZNF841, ZNF845, ZNF85, ZNF850, ZNF875, ZNF879, ZNF880, ZNF891, ZNF91, ZNF93, ZNF98, ZNRF1, ZSWIM7, ZYG11A

Down-regulated or lower (1349):
VEPH1, RORA, HDAC4, C15orf62, CREG1, TNFRSF19, TPST1, QSOX1, SH3D19, MTHFD1L, RAB11FIP5, C1orf216, WDR76, NAB1, TNFRSF10B, CRISPLD2, CHEK1, USP18, DPH5, NUDCD3, ARG2, AP1S2, TTL, PROCR, JAG1,
FAT1, BMP4, GCHFR, CAVIN1, ELOVL3, ACOT7, MCPH1, MOCOS, AGPAT5, TUBB2B, CYP4V2, NAALADL2, ATP1B3, TSPAN5, SEH1L, ZNF430, TNFRSF10A, PCBD1, PCDHB11, BTG3, SMURF2, RRAGC, LRRC8D, TTLL11, SKAP1,
TMBIM1, SP100, SLC27A2, OSBPL6, NENF, GSTP1, MDFI, LGR5, MAP3K4, DIXDC1, IFNGR1, TYW3, SFT2D2, POLR1F, MICU1, EZR, CASP4, ACSL1, GNE, SELENOP, SMAD9, H2AC6, HYAL2, ST14, TOMM34,
MAPKAPK3, SLC35D1, CPNE7, PARP8, PTPRN2, IL27RA, SNRNP48, HSD17B11, CPNE8, PON2, FRMD8, P4HA2, PIK3C3, ESYT2, SIGMAR1, CDC25A, QSOX2, HSD11B2, NUB1, DNA2, FSCN1, ASS1, PLBD1, VWA5A, HOXA3,
POLD2, MRPS35, GOT2, MAN1A1, NUSAP1, ADGRA3, LIMA1, DDX56, KIZ, TMT1B, KDM7A, DBT, RPSA, CAPN2, ST13, TMC5, CDCA7L, H2BC11, ZC3HAV1L, MTUS1, DOK4, TFDP1, GALNT6, POLR2C, KAT2A,
LAMB3, CTSB, MAPK1, AKAP12, NEK9, TMEM115, RPL23, RPUSD4, B4GAT1, DPYSL2, PPARA, RNF145, H1-4, YAP1, SLC18B1, SLC35E4, H2AC11, HOXB9, SAMD5, GPR180, ZNF367, PHKA1, IFT56, RNASET2, APOBEC3C,
GLCE, HSD3B7, IL18, TRABD2A, CSNK1G2, RWDD4, SLC17A5, TMEM237, PMAIP1, SLCO1B3, TXLNG, CPNE2, H1-2, SOD2, HLA-A, GCLM, FERMT1, POLR1E, HNF1A, NPY4R2, ACER3, DNAJA2, TTC22, AASS, PCSK9,
GADD45A, RPS28, RBFOX2, SLC37A3, AK2, ELP3, B4GALNT3, ARHGEF4, APOL6, GGH, FKBP11, SERPINE2, MFN1, CRLF3, MELTF, CEP152, NDC1, RPL19, PEX6, PARP3, SLC25A37, LARS2, ACTG1, DYRK4, C1orf115,
SH3RF2, SARAF, TYW1, JAG2, WRAP73, CTDSPL, FRRS1, KIAA0930, HSPA12A, GPR161, GAS6, ZNF426, MAP3K20, SLMAP, VPS50, INTS10, NUDT4, OSBP, EEF1B2, EEF1A1, SLC39A14, ERC2, DNAJC3, TYW1B, NDC80,
PCCA, CYTH3, RPL26, APOO, HNF4G, DSC3, SCARA3, AKIRIN1, TPRG1, GPAT4, PSEN2, CD59, TNFSF9, LRRC75A, NACA, ADGRB2, FHL2, HFE, SLC8B1, RPL22L1, PITHD1, TARBP1, SARM1, RHEB, NEIL3,
WNT10B, MRPS17, DCBLD1, TNFRSF10D, SLTM, NPR2, CENPV, FAM81A, CEBPG, MMP14, UBE3D, NEIL2, RAPGEF5, BIRC5, AFG3L2, NOP56, CTSC, FZD7, LRP8, DSG2, REXO2, C3orf18, PDIA6, IPO5, CEP43,
RTCA, CDCP1, IRF2BP2, SLC25A4, ANLN, BLMH, M6PR, DPP4, SLC25A3, SMAD2, SLC3A2, RBBP8, UQCRH, ADCK2, TSC22D1, MBNL1, CLDND1, IMPDH2, RNF227, SLC35F2, SLC4A3, TTC4, FASTKD4, ANO6, RAB8B,
CUL4A, BLCAP, ADCY8, CYP51A1, PLEKHG4, SNX9, PARP12, CNKSR3, TMCC2, SEPTIN6, SEC14L2, KLHL2, AP2B1, GPR55, GNPDA1, R3HCC1, HSP90B1, KANSL1L, BEGAIN, SLC7A11, PTK2B, ZBTB7C, EPHX2, DNM1L, LRIG3,
RBM7, IFI27L1, CORO1C, SERTAD1, SLC1A5, ETS2, XK, ADA, TGFBR3, GHDC, CNEP1R1, HSD17B12, RPL17-C18orf32, PAQR3, MFHAS1, SLC16A1, TNS3, LONP1, AGTPBP1, NAE1, CHUK, PARP14, ANKMY2, VCL, PGM2L1,
GJB2, MBOAT2, HADH, GDA, PRXL2C, KLHL23, OXR1, ARHGAP45, KLHL42, PRNP, RECQL, MARCO, SRPRB, F3, FAM149A, ZNF717, NAA15, LIPG, SHF, SHMT2, KLHL18, SINHCAF, SH3PXD2A, KREMEN1, CTSZ,
FOCAD, RASGEF1B, COX18, RMC1, RBMXL1, SBF2, PUM3, IL17RD, ALAS1, GSAP, DONSON, EPOP, TRAF3IP2, CPSF2, FAM135A, PAFAH1B2, EVA1C, RANBP3, DEF6, NEK4, BTN3A2, EPHB2, KRT16, KBTBD11, NTSR1,
SORBS2, POLRMT, NEMP1, FMNL2, SPTB, SAMD9, C3orf52, EPS8, SOAT1, FYN, S100A4, EML5, EPHA1, KANK1, ADD3, KRR1, MX1, PGM1, CDC16, RASL10B, AGL, SGMS2, CLPB, TRAF3, EIF4E,
STARD3NL, CDHR3, XXYLT1, RPL34, CD46, NAPG, PYGL, PPIP5K1, CUL1, CD55, CHN1, ACY3, TMEM87A, DR1, CHST3, CD320, SIM2, KDELR3, ATF4, NDUFV1, CYCS, MPG, MMP11, CSNK2A2, PIR,
PHKB, SSRP1, TXN2, HABP4, GPR173, PPP2R1B, RPL14, RFC4, CMTM6, CNN3, VKORC1L1, MIPEP, DNTTIP2, STARD4, PALS2, TPP2, HOXA11, B4GALT3, HERPUD1, MACROD1, PLS1, MTHFD2, PFKFB2, PRG2, NOP2,
CCT8, ZFYVE9, GOLIM4, BRD7, BBS2, RABGEF1, CALD1, GLB1L2, LZTR1, TAGLN2, SOCS6, CD83, SRSF1, MARCHF8, COQ10A, B4GALT6, SWAP70, CDK5R1, GLS2, GLYAT, STIM1, RPS11, PCYOX1, NPC2, TRIM16,
RPS26, NR2F1, ELAC1, FAIM, SMAGP, BCL2, UGT8, USP47, SERINC5, ITPKB, C1GALT1, GPT2, COLGALT1, PPP4R1, PRSS12, VARS2, TARS1, UNC5A, TMEM62, TOP2A, LONP2, SDHB, MYO1D, RADX, GSTK1,
ABCC4, CARS1, SREK1IP1, COL6A1, SOX8, MXRA7, H3C7, EXOC4, RPS23, PDE4B, VTA1, SERPINB9, RCAN3, IRF6, BTN3A1, KDSR, EMP1, ACACA, H2BC5, ETV4, ZNHIT6, PDIA3, ADAP1, AP3M2, ACSL5,
NUDT21, FAABTP, STXBP6, TTYH2, SEPTIN11, ALDH3A2, PRKAR2A, TRIM15, PEPD, NANOS3, POGLUT3, TTC39C, ZNF556, CNTLN, SEC22C, ZBTB44, NKD1, CDK1, DDHD2, TIGD3, EIF2AK4, VPS35, TSPAN33, SNORC, CEP76,
SORL1, PNMA2, SORBS1, DLAT, ECI2, ABCF2, SCD5, DUSP6, NOTUM, NOAZFP, TRIM47, EIF3L, L3MBTL3, CA13, ENC1, CXADR, TFRC, HSPD1, ABTB3, TLL2, AGO1, CASP8, RPL27, HLA-B, SUGCT,
VDAC2, PRKAG2, CYFIP2, SUPV3L1, PFKM, RNF43, RRAGB, SRXN1, MAK16, DCTD, TYRO3, SEL1L3, PLK2, SLC7A6, SLC1A4, CBR3, ZBED2, C1QBP, LRRC42, ASNS, CAMK1D, IGFBP6, UTP6, TRIM2, RASL11A,
GPX1, PPP4R4, ERLIN1, LPGAT1, GATB, RTKN, MYO1E, CD302, FAR2, TFCP2, ALKBH8, AFAP1L2, BACE2, TMEM242, PXK, RPS4X, EXT2, HOMER2, SMARCD3, SYT13, PRTFDC1, NEU3, SLC19A1, SDHD, F12,
TTPA, ENTREP2, UQCRC1, BUB1B, PPP1R8, NEK2, SPRED1, HUS1, BUB1B-PAK6, SMIM3, PWP2, SLK, NUP42, ANXA2, KLK10, P4HA1, LRPPRC, PTDSS2, NBAS, KLF4, SACM1L, ID3, YEATS2, EIF1AX, UAP1,
HSPA8, TFCP2L1, MTHFD2L, FKBP10, TMEM80, CDC27, ITM2C, NMU, TDRD3, ACO1, SEPTIN3, MCU, TINAGL1, NFE2L3, DCUN1D3, RPS3A, RPS27A, SNRNP40, SLC30A10, SDAD1, SLC44A5, KCNQ1, TBC1D14, SRFBP1, ZDHHC14,
SLC2A1, HLCS, SYK, PROM1, ZNF263, C1R, OAT, EPHB6, NKD2, KCNC4, TUBB2A, EIF3F, VWA8, INPP1, OSBPL5, COL6A5, TFR2, PRKX, LIMS1, WDR72, BDH2, UBR1, SAMM50, FAM131B, GPC1,
TM7SF3, FUT4, ZNF121, MSX2, TK2, DEGS1, SGPP2, GPX8, NCAPD3, COTL1, POU5F1B, RPS6KA4, NKAPD1, LANCL1, TTC17, H2AC12, OSBPL1A, LMAN1, PTK7, EI24, ETV7, PTCD3, UXT, DDIT3, RCBTB1,
MAPRE3, ZNF69, DDX52, IFNGR2, WLS, MSLN, TSPAN3, KCTD9, F2R, INPP5B, TFAM, GKN1, SOCS4, POLR3B, TMEM158, ABCE1, RCAN1, ST3GAL2, H2AZ2, TIMM21, ARHGAP42, TANC1, MIIP, BUB1, PDE4D,
TMED4, ADAM22, TDO2, ZBED1, H2BC4, STK38L, RETSAT, UNC119B, UBA6, H4C15, CASP3, RHOT1, CD9, ZDHHC3, CCDC187, MALT1, UCK2, ABCD3, KRT5, ASPH, ABHD10, TMEM243, LAMB1, AK4, NCS1,
GPR35, TTC38, STK17B, ITGA6, EPB41, SNU13, STRA6, TNIK, TAF4B, NUP50, FAM3C, TMEM43, SSX2IP, DIS3, NOC3L, CDCA7, DENND5B, DACT1, GARS1, ERAP2, ZNF655, PPA1, EGLN1, HOXB7, LIF,
ABHD6, KTN1, CEMIP, FNDC3B, KCNE3, ZNRF3, GAS1, SKA1, ID2, PCGF5, PLEKHA8, FBXO30, SAT2, NCR3LG1, BIN1, RAB29, ABHD5, ATF6, FCGRT, CIB2, CEP192, SERPINB1, SNX25, POMK, SELENOF,
MATCAP2, HSD17B1, GNG12, DPF2, RIMKLA, UBA3, MYO5B, NMI, PAQR7, ACO2, SLC40A1, ATP2C1, ETNK1, EIF4G2, RAD54L2, MAPRE2, LRRC61, TMEM225B, DHX34, YARS2, MSX1, IFNLR1, XPO7, ASPG, MRPL32,
MGST3, LYRM1, MYCBP2, HOXA13, PCDHGA5, DOCK5, CCNE1, SLC5A3, KLK6, GNL3, DDAH1, RNF157, ITPRID2, CEP85L, MT2A, MIURF, ZNF214, IGFL2, SEPTIN10, PIAS2, ITPRIPL2, ULBP3, HLA-C, TNFSF15, MRPL1,
ITFG1, GHITM, ALG9, ARIH2, TCEAL9, REEP2, TIMP1, CD36, VPS4B, DENR, DNAJA4, FGFBP1, PRCP, WRN, COPRS, PBK, SIRAL1, DHX37, PDGFA, NIPSNAP2, YOD1, HACE1, LDLRAD3, ZNF608, LIPH,
OGT, ETV5, CYB5B, PLEK2, DUSP9, ARHGEF37, DYNC1I1, GNB1L, STT3B, KITLG, CEP78, METTL2B, TMEM38B, MANF, PPP1CC, GAD1, TUBA4A, TAF1D, ADCY7, ITGA2, RIOX2, TMED5, TPST2, TGFBR2, LIN7C,
GLIPR2, RLIG1, HMGN4, H2BC12, ABLIM1, PPME1, IFRD2, ALDH1L1, WDR3, NSMCE3, SUN2, SRPK1, FAM43A, FAM169A, GNA11, TRIB2, LDHA, HSPA9, ENDOD1, MCUB, PDIA4, SLC25A12, INAFM2, ACADS, ANKRD10,
RPL5, H2AC7, WTAP, PSMD11, ANKH, PEBP1, SHROOM3, DERA, NUP98, TBC1D4, CALU, CARS2, LDHB, HAUS2, HOXA10, POLR3G, EXPH5, TES, MALL, CDCA2, CCDC88A, NNT, OSBPL10, BUD13, PKN1,
CD99, ENO2, VIPR1, CEP57, TSPAN2, NARS1, QARS1, SEMA4F, UBE3C, XPOT, PM20D2, ARL4A, FASTKD1, ARAP2, RPF2, HOXB13, SNTB1, LMO7, CCDC93, MANEA, PTPRU, ASAH1, DPY19L1, FLVCR1, SLC1A1,
ZW10, RTN4R, NXN, GPRIN2, RAI14, TTK, AXIN2, PM20D1, METTL8, DHX30, PPP1R14C, XYLT1, COQ9, ATP5F1A, PLOD1, EXTL3, PACC1, PKN3, PHETA2, HOXB3, ATP10D, DISP2, UNC119, SLCO5A1, BMAL2,
ITCH, EXT1, CHPF, HP1BP3, ARL4C, BCKDHB, TCF7, EMC10, CCND2, PGM2, RAVER2, PCDHB16, RAP1GAP2, PGAP1, ADORA2B, H2BC17, S100A10, HOXB8, TMX3, QRSL1, NT5DC3, PSMB8, EHF, APPL1, TMPRSS4,
ERO1B, GRB10, USP28, SLC45A1, PRRX1, TANGO6, PPIA, RPS12, RNF19B, SAMHD1, LMTK1, KYAT3, IL20RA, SIPA1L2, SGCB, STOX1, ATL2, BTN3A3, MRPL16, RPL4, STEAP2, SLC66A2, ALDH3A1, GNAI1, PDE12,
PALD1, HDAC2, AOPEP, NDUFA9, MAP2K6, IGF2BP3, MPRIP, ANXA1, C2orf72, SERPINB5, KLHDC8A, PLS3, TMEM181, TMEM165, CCDC126, FNIP2, DUSP14, KLF13, BBS7, NPM3, RNF8, GJB3, TMEM248, LTA4H, HEATR3,
CMTM7, LSM11, NGEF, ANKRD33B, HMGN3, SLC43A1, CD226, ASPHD2, SACK1F, RANGRF, CCT6A, TLCD4, GADD45B, LMNA, S100A5, FXYD5, ATP5F1B, RNF125, MARS1, EIF3M, ATP6V1B2, SLCO4A1, MPZL1, SUN1, STK17A,
IER5, UNC5B, SPAG16, ANGEL2, DDX47, LRP12, IPO7, CCDC134, DGLUCY, RPS6KA3, DNAJC10, SLC43A3, FAXC, ACSL4, FAM171A1, POLG2, MLKL, SLC12A8, ALDH2, DFFB, GNAZ, TIPARP, VSNL1, KLHL21, NFXL1,
PLAUR, PAQR5, PRKAR2B, ELOVL1, MSANTD4, BEND3, TRMT13, G3BP2, TCEAL8, BTBD1, RNF144A, C1RL, SEMA3G, ZNF74, ALDH1B1, OGFOD1, ZDHHC2, PRKAR1B, BAG2, SH3KBP1, CAMK1, HOXB6, MRPS27, EXTL2, S100A6,
TNPO1, UBASH3B, LMO4, CTIF, HIPK3, GULP1, NUP205, ZMYND15, HSPA4L, URGCP, ALDOC, CDH15, USP45, GSTO2, LGMN, PSAT1, POLR2B, CLIP2, CNTNAP2, AGPS, DMTN, LAD1, RASA3, MBNL2, GOLM2,
TMEM123, HSF2, SLC35G1, IARS1, PKP2, ADAT2, NUP133, SRSF8, DUSP4, MT1X, PRPS2, F2RL1, TSPAN8, PIK3AP1, HOXA5, TTC33, GNAT3, MAD2L2, COMMD3-BMI1, TIFA, VDAC3, TRPV1, RCN1, ATP1A3, DMKN,
MRPL34, SLC41A2, ZNF844, TSPAN6, RHBDL3, ABRACL, PSMA1, NUP93, LRP6, WEE1, GOLT1A, PDLIM5, CBFB, GOLM1, GALM, TMEM98, LYRM4, CMSS1, DIS3L, CES3, TIMM44, NDUFAF4, DCBLD2, ARHGAP4, PXYLP1,
ZNF501, TOMM22, PLRG1, NIPAL1, LAMC2, PERP, GALNT11, HPGD, CERK, ARL2BP, NISCH, PHB2, MST1R, BTC, SMAD4, RTTN, BSDC1, PPFIBP1, FYRD1, ENTPD1, VPS41, RDH13, ATXN10, MTMR11, GNPDA2,
CFAP92, CHPF2, NUP43, CAMKK2, GPR15, SMAD7, FNTA, LOC102724023, OSBPL3, LGALS8, FOXD1, ALDH9A1, COA1, CPOX, UQCC1, PHGDH, IL17RE, USO1, CAV1, DGKA, SCML1, LRRK1, TCP1, ZNF37A, TRMU,
NOL9, E2F4, CHDH, MCOLN2, RRM1, CEP97, NCAPG, SCARB2, UBE2G2, ACAD8, MINDY2, SSTR1, OAF, SFXN3, HPSE, GSDMD, RNF128, MTAP, PARM1, PSPH, KCTD12, BAMBI, SCO1, UBE2L6

Gene list: GSE74251 0 V 1 DECITABINE HUMAN
Study: GSE74251
